Organism: Homo sapiens
Source: Enrichr library LINCS L1000 Chem Pert
Set type: genes differentially expressed after treatment with a drug or compound
Resource: https://clue.io/

Up-regulated or higher (100):
ACTB, ADRA1A, AFF1, AKAP13, ALDOC, ALG12, APOE, ARIH1, ATOSB, ATP2A3, ATP6V0A1, ATXN2L, B9D1, BCLAF1, C6orf62, CA3, CAPN10, CCL17, CCND1, CDK17, CLCNKB, CNOT8, CYP51A1, DBP, DGUOK,
DICER1, DLEC1, DMWD, DPT, DTNA, EDEM1, ELP4, EPOR, EPS8, ERG, FAM234B, FBLN2, GNAI2, HACL2, HHLA1, HNRNPA3, HSP90B1, HUS1, IER3IP1, IFI44L, IGFALS, IGHM, IL16, IL17RC, INF2,
IRS4, ITGA2B, ITGB3, ITGB4, ITPR1, JUN, KAT8, KIF22, KRIT1, LMO4, MAGOHB, MAP2K2, MEIS3P1, MLN, MT1G, MTMR7, NBR1, NCR3, NPBWR2, NPHS1, NPHS2, NPY, NR0B1, NR0B2, NR2E3,
NR2F6, NR3C1, NTRK2, PAX8, PCLAF, PMP22, PMPCA, PNLIPRP2, PPAN, PRKCI, PRPF18, PTK2B, PVALB, RARB, SHTN1, SLC14A2, ST3GAL6, SUV39H1, TAOK2, TBX10, TGFB2, XK, ZNF443, ZNF512B, ZNHIT3

Down-regulated or lower (93):
- GATA4 (GATA binding protein 4)
- AURKA (aurora kinase A)
- EIF4A1 (eukaryotic translation initiation factor 4A1)
- ESS2 (ess-2 spliceosome associated protein)
- ARPP19 (cAMP regulated phosphoprotein 19)
- H1-1 (H1.1 linker histone, cluster member)
- JADE2 (jade family PHD finger 2)
- CTNND1 (catenin delta 1)
- ENOPH1 (enolase-phosphatase 1)
- MAPKAPK5-AS1 (MAPKAPK5 antisense RNA 1)
- FBXW7 (F-box and WD repeat domain containing 7)
- ADAMTS12 (ADAM metallopeptidase with thrombospondin type 1 motif 12)
- CPNE6 (copine 6)
- SKIC2 (SKI2 subunit of superkiller complex)
- GTSE1 (G2 and S-phase expressed 1)
- USP14 (ubiquitin specific peptidase 14)
- PLA2G4A (phospholipase A2 group IVA)
- BMP7 (bone morphogenetic protein 7)
- CBL (Cbl proto-oncogene)
- B3GALT1 (beta-1,3-galactosyltransferase 1)
- BHLHE40 (basic helix-loop-helix family member e40)
- ASB1 (ankyrin repeat and SOCS box containing 1)
- BLMH (bleomycin hydrolase)
- FKBP4 (FKBP prolyl isomerase 4)
- BNC2 (basonuclin zinc finger protein 2)
- NNT (nicotinamide nucleotide transhydrogenase)
- BCL6 (BCL6 transcription repressor)
- CDV3 (CDV3 homolog)
- RAC2 (Rac family small GTPase 2)
- FDFT1 (farnesyl-diphosphate farnesyltransferase 1)
- LINC01558 (long intergenic non-protein coding RNA 1558)
- CD3E (CD3 epsilon subunit of T-cell receptor complex)
- DHRS2 (dehydrogenase/reductase 2)
- CRB1 (crumbs cell polarity complex component 1)
- CCDC33 (coiled-coil domain containing 33)
- ACBD3 (acyl-CoA binding domain containing 3)
- CCDC40 (coiled-coil domain 40 molecular ruler complex subunit)
- PSMD2 (proteasome 26S subunit ubiquitin receptor, non-ATPase 2)
- TP53BP1 (tumor protein p53 binding protein 1)
- CA12 (carbonic anhydrase 12)
- EIF1B (eukaryotic translation initiation factor 1B)
- DNAH17 (dynein axonemal heavy chain 17)
- CASP3 (caspase 3)
- SCARB1 (scavenger receptor class B member 1)
- ELF4 (E74 like ETS transcription factor 4)
- RFX5 (regulatory factor X5)
- ANXA11 (annexin A11)
- TMEM248 (transmembrane protein 248)
- CISD1 (CDGSH iron sulfur domain 1)
- EIF2B1 (eukaryotic translation initiation factor 2B subunit alpha)
- DCP1A (decapping mRNA 1A)
- ABHD17A (abhydrolase domain containing 17A, depalmitoylase)
- JMJD6 (jumonji domain containing 6, arginine demethylase and lysine hydroxylase)
- ACSBG1 (acyl-CoA synthetase bubblegum family member 1)
- TMEM97 (transmembrane protein 97)
- ITGB3BP (integrin subunit beta 3 binding protein)
- CREBBP (CREB binding lysine acetyltransferase)
- DNAJC4 (DnaJ heat shock protein family (Hsp40) member C4)
- CPOX (coproporphyrinogen oxidase)
- BCAT2 (branched chain amino acid transaminase 2)
- NSD2 (nuclear receptor binding SET domain protein 2)
- SLC35F2 (solute carrier family 35 member F2)
- DSG2 (desmoglein 2)
- HAND2 (heart and neural crest derivatives expressed 2)
- AMDHD2 (amidohydrolase domain containing 2)
- HPRT1 (hypoxanthine phosphoribosyltransferase 1)
- ALOX5AP (arachidonate 5-lipoxygenase activating protein)
- APOC2 (apolipoprotein C2)
- HHEX (hematopoietically expressed homeobox)
- PLXNA1 (plexin A1)
- RFX1 (regulatory factor X1)
- NAV2 (neuron navigator 2)
- DPY19L2P2 (DPY19L2 pseudogene 2)
- CHIC2 (cysteine rich hydrophobic domain 2)
- ATXN7L1 (ataxin 7 like 1)
- PTGS1 (prostaglandin-endoperoxide synthase 1)
- HAMP (hepcidin antimicrobial peptide)
- SLC25A16 (solute carrier family 25 member 16)
- CASP6 (caspase 6)
- BCL7A (BAF chromatin remodeling complex subunit BCL7A)
- CTTN (cortactin)
- AMACR (alpha-methylacyl-CoA racemase)
- CRISP1 (cysteine rich secretory protein 1)
- DDR1 (discoidin domain receptor tyrosine kinase 1)
- CD63 (CD63 molecule)
- HEG1 (heart development protein with EGF like domains 1)
- LINC00574 (long independently transcribed non-coding RNA 574)
- NOSIP (nitric oxide synthase interacting protein)
- SLC38A6 (solute carrier family 38 member 6)
- HROB (homologous recombination factor with OB-fold)
- ANKRA2 (ankyrin repeat family A member 2)
- CRYGC (crystallin gamma C)
- STAT5B (signal transducer and activator of transcription 5B)

Gene set: CPC006 NCIH2073 6H-curcumin-48.0
